# 5140203-908

Organism: Homo sapiens
Source: Harmonizome dataset CMAP Signatures of Differentially Expressed Genes for Small Molecules
Set type: small molecule perturbation
Association: gene-small molecule associations by differential expression of gene following small molecule perturbation
Measurement: gene expression by microarray

Increased expression (96):
- ACVR1B (activin A receptor type 1B)
- ADAM17 (ADAM metallopeptidase domain 17)
- ANK3 (ankyrin 3)
- AP4E1 (adaptor related protein complex 4 subunit epsilon 1)
- APP (amyloid beta precursor protein)
- ATG12 (autophagy related 12)
- BCL2L11 (BCL2 like 11)
- BTBD7 (BTB domain containing 7)
- CDC42EP2 (CDC42 effector protein 2)
- CFLAR (CASP8 and FADD like apoptosis regulator)
- CLDN15 (claudin 15)
- CRELD1 (CRELD disulfide isomerase 1)
- CRKL (CRK like proto-oncogene, adaptor protein)
- CSNK1G1 (casein kinase 1 gamma 1)
- CUL4B (cullin 4B)
- CXCR4 (C-X-C motif chemokine receptor 4)
- CYP1A1 (cytochrome P450 family 1 subfamily A member 1)
- DDX17 (DEAD-box helicase 17)
- DHX9 (DExH-box helicase 9)
- EDRF1 (erythroid differentiation regulatory factor 1)
- EIF4G2 (eukaryotic translation initiation factor 4 gamma 2)
- ERN2 (endoplasmic reticulum to nucleus signaling 2)
- ETNK2 (ethanolamine kinase 2)
- EVA1B (eva-1 homolog B)
- FANCA (FA complementation group A)
- FBXO38 (F-box protein 38)
- FNDC3A (fibronectin type III domain containing 3A)
- GMEB1 (glucocorticoid modulatory element binding protein 1)
- GNA13 (G protein subunit alpha 13)
- GPD2 (glycerol-3-phosphate dehydrogenase 2)
- GPR21 (G protein-coupled receptor 21)
- GPR27 (G protein-coupled receptor 27)
- GRIP2 (glutamate receptor interacting protein 2)
- GSTA4 (glutathione S-transferase alpha 4)
- IFT54 (intraflagellar transport 54)
- IFT74 (intraflagellar transport 74)
- IKZF5 (IKAROS family zinc finger 5)
- IL6ST (interleukin 6 cytokine family signal transducer)
- IPO8 (importin 8)
- IRAK4 (interleukin 1 receptor associated kinase 4)
- KDM5A (lysine demethylase 5A)
- KLHL24 (kelch like family member 24)
- LARP4B (La ribonucleoprotein 4B)
- LHX6 (LIM homeobox 6)
- LIG4 (DNA ligase 4)
- LIN7A (lin-7 cell polarity scaffold A)
- MAPK11 (mitogen-activated protein kinase 11)
- MBTD1 (mbt domain containing 1)
- MCL1 (MCL1 apoptosis regulator, BCL2 family member)
- MCM4 (minichromosome maintenance complex component 4)
- MITF (melanocyte inducing transcription factor)
- MMP9 (matrix metallopeptidase 9)
- MOCS1 (molybdenum cofactor synthesis 1)
- NDUFAF7 (NADH:ubiquinone oxidoreductase complex assembly factor 7)
- NEBL (nebulette)
- NFRKB (nuclear factor related to kappaB binding protein)
- PBX2 (PBX homeobox 2)
- PDCD2 (programmed cell death 2)
- PIN4 (peptidylprolyl cis/trans isomerase, NIMA-interacting 4)
- PIP5K1A (phosphatidylinositol-4-phosphate 5-kinase type 1 alpha)
- PLK4 (polo like kinase 4)
- POM121 (POM121 transmembrane nucleoporin)
- PRDX2 (peroxiredoxin 2)
- PRLR (prolactin receptor)
- R3HCC1L (R3H domain and coiled-coil containing 1 like)
- RASA2 (RAS p21 protein activator 2)
- RASL11B (RAS like family 11 member B)
- RNGTT (RNA guanylyltransferase and 5'-phosphatase)
- ROCK2 (Rho associated coiled-coil containing protein kinase 2)
- RRN3P1 (RRN3 pseudogene 1)
- RRP1B (ribosomal RNA processing 1B)
- SAP30 (Sin3A associated protein 30)
- SFI1 (SFI1 centrin binding protein)
- SIM2 (SIM bHLH transcription factor 2)
- SLC17A5 (solute carrier family 17 member 5)
- SLC6A8 (solute carrier family 6 member 8)
- SMG1 (SMG1 nonsense mediated mRNA decay associated PI3K related kinase)
- SNAPC5 (small nuclear RNA activating complex polypeptide 5)
- SOS2 (SOS Ras/Rho guanine nucleotide exchange factor 2)
- SSPN (sarcospan)
- TCTN2 (tectonic family member 2)
- THBS3 (thrombospondin 3)
- TM2D1 (TM2 domain containing 1)
- TMPRSS3 (transmembrane serine protease 3)
- TP53I11 (tumor protein p53 inducible protein 11)
- TRPV1 (transient receptor potential cation channel subfamily V member 1)
- TTLL3 (tubulin tyrosine ligase like 3)
- UNC45A (unc-45 myosin chaperone A)
- VLDLR (very low density lipoprotein receptor)
- WDR1 (WD repeat domain 1)
- WWOX (WW domain containing oxidoreductase)
- WWP2 (WW domain containing E3 ubiquitin protein ligase 2)
- XRCC4 (X-ray repair cross complementing 4)
- ZCCHC24 (zinc finger CCHC-type containing 24)
- ZMYM6 (zinc finger MYM-type containing 6)
- ZNF227 (zinc finger protein 227)

Decreased expression (98):
LRIG1 SLC2A8 FXR2 PLA2G3 HIRA KRT15 CLSPN ZNF862 TMPRSS4 ZBTB22 LOC100287590 MMP15 MATK FMO4 H2AC14 PMP22 TTLL1 ZNF76 PTK6 ACTR3B ZNF629 RBM42 DDX6 CABIN1 ZNF665
APLP1 ERMAP IFT22 MUM1 TIMM50 MEIS1 ZSCAN31 TIGD6 KRT86 DRC8 A4GALT CNKSR1 MAP1S ZNF668 KIAA0319L NAG18 WWC2 CLN6 P3H4 USB1 TEAD3 LYPLA2P1 LIME1 GPR153 TBC1D10B
RAD54L2 MUL1 SIDT1 NAV2 SMA4 FLJ22184 RETREG1 KLHL27 SYCP2 XPNPEP3 OR7E47P PALM EFHD2 LRP3 AGO1 ZNF180 RBM14 ZDHHC18 CYB561D2 ZNF675 NPIPB15 KDM8 MRPS18C CDC42EP1 RHOBTB2
GPR87 PTPRG FCHO1 DYNC2LI1 SLC12A9 FAM30A PLEKHB1 SCAMP4 TARP TTC33 BPHL ZNF219 P2RY6 PLD2 ZNF571 PTPRU LOC642236 SCML2 CDK20 RFNG CIC CEP97 RAD54L
